VAMP5
Homo sapiens, Harmonizome dataset LINCS L1000 CMAP CRISPR Knockout Consensus Signatures

vesicle-associated membrane protein 5. Synaptobrevins/VAMPs, syntaxins, and the 25-kD synaptosomal-associated protein are the main components of a protein complex involved in the docking and/or fusion of vesicles and cell membranes. The VAMP5 gene is a member of the vesicle-associated membrane protein (VAMP)/synaptobrevin family and the SNARE superfamily. This VAMP family member may participate in vesicle trafficking events that are associated with myogenesis. [provided by RefSeq, Jul 2008] (NCBI Entrez Gene Database, 10791)

Link: https://ncbi.nlm.nih.gov/gene/10791
Set type: gene perturbation
Association: gene-gene associations by differential expression of gene A following perturbation of gene B
Measurement: gene expression by L1000 assay

Increased expression (249):
S100P, GPM6B, S100A8, TGFBR2, MS4A3, S100A9, HACD3, MRPS16, CSRP3, MSX1, CLDND1, ALOX5AP, CXCL8, RGCC, DEFA4, CCL14, EXOC5, ANXA3, CDC42, HSP90AA1, CYP4B1, CARMIL1, ELANE, DMAC2L, MMD,
TATDN2, DNMT3A, SRSF1, ITM2A, BTG3, B3GNT2, MOCS2, NRN1, MPO, PLP1, EML4, ADI1, CA2, CSTA, FCGBP, HSPD1, ITGA6, FABP7, CD99, IFI27, IL6ST, CANX, GNA13, CKS2, SLPI,
RCN2, PNO1, DNAJC9, CEACAM8, CD69, CRK, ATAD2, TMEM100, DKK1, BCAT1, COX7B, PBK, ATG5, PCLAF, ARL2BP, NUDT21, ETS1, ME2, HSPE1, CTSG, RHOB, TMEM230, RBM3, RDX, EDN3,
ID2, TFDP1, RPA3, ARHGDIB, GREB1, DEFB1, GNAS, LAPTM4B, CNN3, B3GALNT1, TRAM1, NDUFS4, BEX1, PDE4B, TAF9B, DLAT, CAPZB, CD200, ARPC5, MRPS28, MRPL18, DLD, ZWILCH, SET, CRABP2,
KIF14, DPP8, MRPL42, FABP4, POLE2, DCBLD2, CTTN, CCNA2, MARCHF7, FZD3, TPM4, RARRES1, RBMS1, SNRPG, PRKD3, RBBP4, PDIA3, CSNK1A1, WFDC2, TFRC, PPP4R3A, ECHDC1, DAZAP2, GABPB1, MMP8,
SPTBN1, CD34, ALDH1A2, PAICS, MRPL35, GEMIN2, RNF14, MLLT10, C1QBP, SUB1, UQCRH, NDUFB6, TMEM126B, LMO2, ASF1A, DLST, ETV1, ATP5MG, DRC9, MGST3, RAD51C, ABLIM1, ACTR2, CXADR, DCK,
PRNP, RAD23B, EAPP, SRSF10, KIF5C, TENT5A, NMD3, TARBP1, YWHAB, IL13RA2, RHOA, SELENOT, POLR2K, LYRM2, RPS26, UBA6, ABHD17B, PEX3, PSAT1, MIS12, ARHGEF3, F2R, MAGEA3, ZBTB35, AQP3,
STOM, ATP6V1G1, PSMA3, HEBP2, NUP37, RPS5, DBT, ZNF207, DNAJA1, CHORDC1, MAOB, SMAD5, CGRRF1, F2RL1, PSMA6, ARL1, KPNA4, COMMD10, RBL2, MYCN, NCK1, C7, CCDC6, LSM3, SELE,
NOLC1, EFHD1, SDHD, DARS2, PEG3, ACTL6A, CCNE2, GABARAPL2, LMAN1, BPI, MFAP4, TPRKB, VEZF1, PI3, MACIR, ACP1, PRDX2, RIOX2, CREBZF, MT1E, CHRNA5, FASTKD3, MDH1, ARG1, IDH3A,
SLC2A5, RNASE3, RHOBTB3, LRRFIP1, OXSM, MED6, DEPDC1, ARHGEF6, H3-3B, CGGBP1, UBE2N, GNAI3, MAP2K6, CYB5R4, SGPP1, RNFT1, NDUFAB1, LCP1, PEA15, HP, LCN2, CACYBP, IFT57, ADPRM

Decreased expression (249):
PLXNB2, CYP1B1, SPOCK1, JUP, GREM1, SIRT3, IPO13, SERPINA1, PFKL, ACADVL, AGRN, TGFB1, TM9SF3, VEGFA, IFRD2, DSP, SLC25A1, KIAA0930, BLNK, RNF128, EIF5A, HSPA1A, AHNAK2, TPSAB1, BGN,
BICC1, PLD3, IL7R, TGFA, SPINT1, TSPO, RABAC1, SEMA3C, CTNND1, IGFBP6, JAG2, DDAH1, PLXND1, LMNA, DEGS1, HTRA1, SIDT2, NFKBIE, ABCC4, SKIC2, TSPAN4, POLR2E, TSPAN8, GPX4, RANGAP1,
MPST, CLIP2, FBN2, MET, HDLBP, PTK2, PIEZO1, PRUNE2, MAP2K2, WNT5B, CNOT3, ATP5F1D, PLEC, SCAMP4, LYN, TNNT1, HIP1R, SIL1, NAPA, FARP1, PLS3, SEPTIN10, PACSIN2, TYMP, CD81,
PNKP, PTP4A3, CD151, GRINA, PERP, TIMM13, NNMT, EPS8L2, INTS1, MYBL1, GRAMD4, PNPLA6, PALM, MICAL1, CHST2, UGDH, SLC29A1, ABCA2, COMP, AZGP1, GNB2, MMP7, STAP2, PRKCSH, STUB1,
COL16A1, DLK1, CTBP2, TIMP1, SLC7A8, ACSL1, MED15, GARS1, SCO2, PXDC1, PTPRD, RABEP2, THBS1, DVL1, ACAN, PIM1, SFN, GDF15, MAZ, TTC38, SLC75A1, MAD1L1, LDOC1, AKT1, CTSD,
TENM1, INHBA, SND1, GTPBP1, SORBS3, CST1, KCNJ15, SCAND1, IFITM2, PLA2G7, WDR13, PRKCZ, DPP4, NDRG1, SLC1A1, MGAT4B, PDZK1IP1, CD320, CDKN1A, CFB, PHLDA2, FSCN1, PKN1, ORAI3, CBS,
IGFBP3, CCL19, PRR5, HOOK2, LONP1, XAB2, PPFIBP2, HSF1, CDC42BPB, ARAF, KIF13B, PYGB, GABARAPL1, BOP1, KCNS3, EHD2, RRBP1, PRRC2A, LSR, GSDME, GTF3C1, USP7, CFTR, VARS1, GNG12,
RCAN2, P3H2, MYO6, JUNB, ECM1, TGFBI, PTOV1, CST3, TPRA1, PEX6, CRISPLD2, DNAJB2, FASN, SYNGR3, MFAP2, SNRNP70, ARFGAP2, ADCY1, SLC38A10, NID2, FAM50A, PYCARD, NEAT1, VEGFC, TOM1,
MVP, GPNMB, IRF7, UBXN6, KANK1, TBXAS1, TXNIP, ZSCAN18, CHPF2, PDLIM7, EIF3G, TBCD, ARHGAP1, TPD52L2, CDC34, DDIT4, NUCB1, SPATA20, EFNB2, ARSA, EPB41L3, TRIP6, BCKDK, ATP6V0A1, SLC67A1,
GRN, CDC42EP3, RAI14, PHLDB1, TXLNA, TFEB, RTN1, HCFC1R1, PARP12, TNK2, XYLT1, CIC, PPP6R2, YARS1, NME3, CPSF1, NECTIN2, H1-0, MSRB2, STYXL1, IFITM3, BMP2, SIGLEC15, CD9
